# CPC013 MCF7 24H-BRD-K42644990-10.0

Organism: Homo sapiens
Source: Enrichr library LINCS L1000 Chem Pert
Set type: genes differentially expressed after treatment with a drug or compound
Resource: https://clue.io/

Up-regulated or higher (102):
TF NEU2 TGM5 GSAP H1-10 COX7B LEPR PLCE1 KDM4A PRPF18 NPHS1 PRY KCNJ3 PNOC PPFIBP2 NRP1 LAIR2 LDB3 NR3C2 ATP6V0C OR2J3 FAM234B HBB NR3C1 PAX4
H2AZ1 ALPL NOX4 TEAD3 AP3B1 PPP1R9A MEAK7 TDRD3 QKI SEC63 APOA1 TAF1D LMX1B NPR2 OCEL1 TCF12 RTN3 LMO4 PRDM9 CCL17 LGR4 MAP4K5 DTX2 PDE4DIP LMF2
TMEM62 HAX1 LAG3 HAB1 POU3F2 KRT16 ARHGAP19 PRDM5 HTR3A HUS1 ATN1 TMEM161A CHD8 KHDRBS3 PTMA MAB21L1 NPR3 PKP3 DTNA CTBP2 PPP6R1 UNC93B1 MPP3 IFNW1 ID3
IFT122 AGER ANK1 NABP1 WFDC8 KIF22 AMDHD2 ID4 DLGAP1 ZBTB24 MLX IMPG1 INPP5D ARHGAP22 KAT7 TBXA2R CNOT7 CYP1A2 ASAP2 NR4A2 APOE TBX10 LOC145678 COPZ1 HIC2
KLK13 LOX

Down-regulated or lower (162):
ARHGAP32 ANKRD12 GABARAP DSG2 CAPNS1 DNALI1 OXCT1 ALAD LIPA HADHB SQOR CISD1 FUBP1 DNAJC4 CD86 AMPD3 CIAO3 FKBP4 CROCC GGCX ASB4 CNOT4 GGTLC2 ASIC2 CD7
NUSAP1 GPX7 CHMP6 BACE2 ATP6V1D DEGS1 C2CD2 POP4 ANXA11 GALNT2 DNAH3 CALM1 HLF OPLAH STAT5B MYL9 HIKESHI DDX19A CDC14A RAB3GAP1 EML3 TMCO1 DNAJA3 EP300 NUP93
BZW1 CCHCR1 BCAT2 CMKLR1 DNAH17 FBXO46 ELAVL1 HAND2 CARMIL1 NNT PSMD2 METRN ARIH2 CAPRIN1 COASY HFE C6orf62 ICAM3 HLA-DRA ADAM10 CENPC PARP1 FTCD CD84 CMPK1
ACAT1 TNFRSF21 RTL10 SKIC2 SLC25A14 HESX1 ACTN4 FBRS ARAP2 DCTN1 MAP3K4 RRN3 JADE2 APOBR ARHGAP25 MNAT1 TIMP2 CNTN2 CHD3 ASB1 FGFR1 ARHGAP28 CLN3 KLHL21 BSPRY
LINC01558 TMEM97 ARID4B H2AC11 IARS2 ELF5 BBS4 DNAJB4 C8A CTSF CD81 CREB3L1 FGFR2 GPR161 ATG9A ABCG1 AP1S2 CRYZ CDV3 APOC1 RALA CPNE3 ANKRD36BP2 CASP3 FGF20
FKBPL DECR1 PRB1 CASKIN2 GOT1 AP1M2 IQGAP1 ATP2C1 ASPN ARPC2 CHIC2 GATA4 FBXL5 RPL39L DBR1 EWSR1 BAD FBXW7 AGBL2 AGK CEP112 ADCY1 DENR GFER CA12
JMJD6 HEBP1 HLTF GPRC5B SATB1 ARHGEF3 CCNT2 FBXO11 ZNF586 BLOC1S1 TSPAN3 BLVRA
